Organism: Homo sapiens
Source: Harmonizome dataset LINCS L1000 CMAP Signatures of Differentially Expressed Genes for Small Molecules
Set type: small molecule perturbation
Association: gene-small molecule associations by differential expression of gene following small molecule perturbation
Measurement: gene expression by L1000 assay

Increased expression (9):
CA12 COL1A1 FOLR1 HOXC10 MUC4 MX1 NNT TFF3 TLCD3A

Decreased expression (26):
- 1060P11.3
- ACP3 (acid phosphatase 3)
- ADIRF (adipogenesis regulatory factor)
- ANXA1 (annexin A1)
- BEX4 (brain expressed X-linked 4)
- CD36 (CD36 molecule (CD36 blood group))
- CLIC4 (CLIC family member 4)
- COL10A1 (collagen type X alpha 1 chain)
- CPE (carboxypeptidase E)
- DNAJB6 (DnaJ heat shock protein family (Hsp40) member B6)
- DPYSL3 (dihydropyrimidinase like 3)
- EIF5A (eukaryotic translation initiation factor 5A)
- FABP4 (fatty acid binding protein 4)
- IDH1 (isocitrate dehydrogenase (NADP(+)) 1)
- IFRD2 (interferon related developmental regulator 2)
- LXN (latexin)
- MAP7 (microtubule associated protein 7)
- PEG10 (paternally expressed 10)
- PPP3CA (protein phosphatase 3 catalytic subunit alpha)
- PRKCI (protein kinase C iota)
- RGS5 (regulator of G protein signaling 5)
- STOM (stomatin)
- STXBP2 (syntaxin binding protein 2)
- TOB1 (transducer of ERBB2, 1)
- VWF (von Willebrand factor)
- ZNF586 (zinc finger protein 586)

Gene list: BRD-K56064827_EI-273_HT29_6.0_h_10.0_um
